LJP005 HS578T 24H-buparlisib-10
Homo sapiens, Enrichr library LINCS L1000 Chem Pert

Set type: genes differentially expressed after treatment with a drug or compound
Resource: https://clue.io/

Up-regulated or higher (92):
- QPCT (glutaminyl-peptide cyclotransferase)
- DUSP6 (dual specificity phosphatase 6)
- H2BC8 (H2B clustered histone 8)
- PDP1 (pyruvate dehydrogenase phosphatase catalytic subunit 1)
- PSD3 (pleckstrin and Sec7 domain containing 3)
- DRC9 (dynein regulatory complex subunit 9)
- AHNAK (AHNAK nucleoprotein)
- F2R (coagulation factor II thrombin receptor)
- STC1 (stanniocalcin 1)
- EREG (epiregulin)
- NCALD (neurocalcin delta)
- RELB (RELB proto-oncogene, NF-kB subunit)
- SYNJ2 (synaptojanin 2)
- TFF1 (trefoil factor 1)
- TSPAN31 (tetraspanin 31)
- CSGALNACT1 (chondroitin sulfate N-acetylgalactosaminyltransferase 1)
- CST3 (cystatin C)
- FGF13 (fibroblast growth factor 13)
- NT5E (5'-nucleotidase ecto)
- HMG20B (high mobility group 20B)
- CCL18 (C-C motif chemokine ligand 18)
- PMP22 (peripheral myelin protein 22)
- MAGEB2 (MAGE family member B2)
- IGBP1 (immunoglobulin binding protein 1)
- NPY1R (neuropeptide Y receptor Y1)
- COL4A5 (collagen type IV alpha 5 chain)
- COLEC11 (collectin subfamily member 11)
- IVNS1ABP (influenza virus NS1A binding protein)
- IRS1 (insulin receptor substrate 1)
- STAR (steroidogenic acute regulatory protein)
- RGS10 (regulator of G protein signaling 10)
- SNHG32 (small nucleolar RNA host gene 32)
- RNASET2 (ribonuclease T2)
- HBE1 (hemoglobin subunit epsilon 1)
- PILRB (paired immunoglobin like type 2 receptor beta)
- NCK2 (NCK adaptor protein 2)
- SYNE3 (spectrin repeat containing nuclear envelope family member 3)
- S100A12 (S100 calcium binding protein A12)
- IGFBP1 (insulin like growth factor binding protein 1)
- ITK (IL2 inducible T cell kinase)
- PHLDA1 (pleckstrin homology like domain family A member 1)
- CCN2 (cellular communication network factor 2)
- EGR3 (early growth response 3)
- FKSG49 (hepatocellular carcinoma-associated antigen HCA25b)
- PRAME (PRAME nuclear receptor transcriptional regulator)
- SYT1 (synaptotagmin 1)
- CDKN1A (cyclin dependent kinase inhibitor 1A)
- MAP4K4 (mitogen-activated protein kinase kinase kinase kinase 4)
- RASGRP1 (RAS guanyl releasing protein 1)
- APOD (apolipoprotein D)
- FOSB (FosB proto-oncogene, AP-1 transcription factor subunit)
- NELL2 (neural EGFL like 2)
- STX1A (syntaxin 1A)
- KLF4 (KLF transcription factor 4)
- PAN2 (poly(A) specific ribonuclease subunit PAN2)
- SATB2 (SATB homeobox 2)
- EGR1 (early growth response 1)
- NMT2 (N-myristoyltransferase 2)
- CRIM1 (cysteine rich transmembrane BMP regulator 1)
- SAT1 (spermidine/spermine N1-acetyltransferase 1)
- SOX4 (SRY-box transcription factor 4)
- SCD5 (stearoyl-CoA desaturase 5)
- HMGA2 (high mobility group AT-hook 2)
- STXBP2 (syntaxin binding protein 2)
- TGFBR3 (transforming growth factor beta receptor 3)
- IL7R (interleukin 7 receptor)
- CCND1 (cyclin D1)
- EVI2A (ecotropic viral integration site 2A)
- OPHN1 (oligophrenin 1)
- PEG3 (paternally expressed 3)
- EFEMP1 (EGF-like fibulin extracellular matrix protein 1)
- CD9 (CD9 molecule)
- RPL37A (ribosomal protein L37a)
- PROS1 (protein S)
- ENC1 (ectodermal-neural cortex 1)
- SFRP1 (secreted frizzled related protein 1)
- SLC31A2 (solute carrier family 31 member 2)
- DUSP4 (dual specificity phosphatase 4)
- CIRBP (cold inducible RNA binding protein)
- KLRK1 (killer cell lectin like receptor K1)
- ANKRD36B (ankyrin repeat domain 36B)
- F2RL1 (F2R like trypsin receptor 1)
- ADGRE5 (adhesion G protein-coupled receptor E5)
- AMDHD2 (amidohydrolase domain containing 2)
- TFPI (tissue factor pathway inhibitor)
- PDGFC (platelet derived growth factor C)
- IGF2BP3 (insulin like growth factor 2 mRNA binding protein 3)
- KRT23 (keratin 23)
- MAGEA3 (MAGE family member A3)
- FOXO4 (forkhead box O4)
- HECA (HECA ribonucleoprotein granule regulator)
- F13A1 (coagulation factor XIII A chain)

Down-regulated or lower (78):
AK2 AK4 AKR1B10 ALDH1A1 ALDH2 ALDH3A1 ASNS BNIP3 C1R C1S CALD1 CAPZB CCND2 CDH1 CKAP4 CLU CSE1L CSRP1 CTSZ CYB5A CYCS DDIT4 DHCR24 DTL EIF4EBP1
FABP5 FEN1 G6PD GNAS GPI H2AZ1 HAT1 HILPDA HLA-DQA1 HMGCS1 HMOX1 IFI44L IGHD KRT13 KRT7 MCM2 MCM5 MCM6 MLLT11 MTHFD2 MX1 NME1 NREP P4HA2 PAICS
PBX1 PCNA PDIA3 PDZD2 PGD PHGDH PPP1R3C PVALB RARRES2 RGS1 ROBO1 RPN2 RRM1 SCNN1A SEL1L3 SLC16A3 SLC2A1 SLC2A5 SLPI SMAD1 SRSF1 STAT1 TARS1 TCIM TMEM176B
TUBB TYMS WARS1
